Organism: Homo sapiens
Source: Harmonizome dataset LINCS L1000 CMAP Signatures of Differentially Expressed Genes for Small Molecules
Set type: small molecule perturbation
Association: gene-small molecule associations by differential expression of gene following small molecule perturbation
Measurement: gene expression by L1000 assay

Increased expression (60):
1060P11.3, ABCG1, ACKR3, ADO, APOD, BASP1, BCAS1, BEX3, BTG1, CAMK2N1, CEACAM6, COMT, CPD, CST1, DAB2, DEPTOR, DNAJC12, DOCK9, DST, EAPP, EIF5A, EPAS1, ERBB3, ERO1A, FABP4,
FABP5, FXYD3, GALNT7, GLUL, GOLPH3L, GRB7, IGF1, INHBB, IRS2, KAT6B, KLHDC2, LAMB1, LEPR, LITAF, MARCKS, MEIS1, MLPH, MTUS1, NDRG1, OBSL1, PCBP2, PDCD4, PTPN12, RAP1GAP, S100P,
SH3YL1, SLC2A10, SNHG32, SRGN, TCN1, TM4SF1, TRA2A, UBXN7, UGCG, VPS13C

Decreased expression (46):
- AEBP1 (AE binding protein 1)
- AURKA (aurora kinase A)
- CASP10 (caspase 10)
- CDC25A (cell division cycle 25A)
- CDC42 (cell division cycle 42)
- CHST2 (carbohydrate sulfotransferase 2)
- COL6A2 (collagen type VI alpha 2 chain)
- CORO1A (coronin 1A)
- CXCL14 (C-X-C motif chemokine ligand 14)
- DHCR7 (7-dehydrocholesterol reductase)
- EBP (EBP cholestenol delta-isomerase)
- EPHB6 (EPH receptor B6)
- FAS (Fas cell surface death receptor)
- FZD7 (frizzled class receptor 7)
- GAL (galanin and GMAP prepropeptide)
- GPX3 (glutathione peroxidase 3)
- GRB14 (growth factor receptor bound protein 14)
- HACD3 (3-hydroxyacyl-CoA dehydratase 3)
- HMGCS1 (3-hydroxy-3-methylglutaryl-CoA synthase 1)
- HMOX1 (heme oxygenase 1)
- IGFBP5 (insulin like growth factor binding protein 5)
- IGHM (immunoglobulin heavy constant mu)
- IGKV1-5 (immunoglobulin kappa variable 1-5)
- LMO3 (LIM domain only 3)
- MCM10 (minichromosome maintenance 10 replication initiation factor)
- MELK (maternal embryonic leucine zipper kinase)
- MYBL2 (MYB proto-oncogene like 2)
- NCAM1 (neural cell adhesion molecule 1)
- NPTX2 (neuronal pentraxin 2)
- OLFM1 (olfactomedin 1)
- PLK1 (polo like kinase 1)
- POP5 (POP5 ribonuclease P/MRP subunit)
- POSTN (periostin)
- PRKCB (protein kinase C beta)
- PRSS2 (serine protease 2)
- RRM2 (ribonucleotide reductase regulatory subunit M2)
- SATB1 (SATB homeobox 1)
- SNRNP25 (small nuclear ribonucleoprotein U11/U12 subunit 25)
- SPP1 (secreted phosphoprotein 1)
- TDO2 (tryptophan 2,3-dioxygenase)
- TMEM158 (transmembrane protein 158)
- TPM1 (tropomyosin 1)
- TUBA4A (tubulin alpha 4a)
- TUBB2A (tubulin beta 2A class IIa)
- TUBB3 (tubulin beta 3 class III)
- TUBB4B (tubulin beta 4B class IVb)

Set: BRD-K02708799_GSK-1059615_SKBR3_24_h_0.37_um
